Organism: Homo sapiens
Source: Enrichr library LINCS L1000 Chem Pert
Set type: genes differentially expressed after treatment with a drug or compound
Resource: https://clue.io/

Up-regulated or higher (42):
PRKAG2, NUMA1, CREM, CPA4, C5, HUS1, MAIP1, UBE2C, GPC1, GRID2, CTSE, RBM15B, PTPRJ, UBR7, TFDP1, SGF29, TSEN2, ASRGL1, MVB12B, ADH5, GAR1, SNCA, PTK2B, HADHA, ADCYAP1,
GCAT, GOSR1, ALDH3B1, ECD, TARBP1, MTCL1, PSORS1C2, RRP8, THAP11, KLF3-AS1, ZSCAN12, GPAA1, BABAM2, MCM3, NR3C1, KLRK1, CFH

Down-regulated or lower (19):
AASS, APOE, DPF2, FXYD3, ATP2B2, PLA2G4A, CD164, CEP97, CRISP3, IGHM, DIPK2B, NOTCH1, ARHGAP33, CRK, FKBP1A, RPL39L, DR1, DTX2, ALDH2

Gene list: CPC014 NPC 24H-s-250-10.0
